Gene list: LJP007 MCF7 24H-PHA-767491-1.11
Species: Homo sapiens
Database: Enrichr library LINCS L1000 Chem Pert
Set type: genes differentially expressed after treatment with a drug or compound
Resource: https://clue.io/

Up-regulated or higher (68):
ACSL3 BMP2 BOP1 C8orf33 CCL20 CHD7 COTL1 CPSF1 CRKL CRYBG1 DDX21 DGAT1 DPYSL3 EIF2S3 ETS2 FHL2 FOLR1 FOSL1 GALNT7 GFUS GPM6A GSDME GSTP1 ICAM1 IER5
IGF2BP3 IL32 L1CAM LRRC41 LY6D MAGEA3 MAGEA6 MT1X MTCL1 MYC MYRF NFKBIA NMU NOAZFP PALLD PHLDA1 PHLDA2 PNP PODXL PTK2 PTX3 PYGL RHOBTB3 RNASET2 SCARB1
SCRIB SDC4 SERPINA3 SERPINA5 SLC2A1 SLC35F2 SLC43A3 SLC7A1 SMAD3 TAGLN TLCD3A TM4SF1 TMED2 TNFAIP2 TNFAIP3 TUBB2B VDAC1 WFDC1

Down-regulated or lower (77):
ADI1, AKR1C1, AKR1C2, AKR1C3, APOD, ARMCX1, ARMCX2, ARMCX6, ATF5, BBOX1, BGN, CEACAM6, CEP55, CFLAR, CLC, COL1A1, COMMD8, CXCL12, DLC1, DLGAP5, DMTF1, ENPP2, EREG, EVI2A, GALC,
GJA1, GNAS, GOLGA8H, GPX3, GTPBP8, GUCY1B1, GULP1, GUSBP3, H2AC6, H4C3, HERC6, IFI44, IFIT1, IFITM1, IGFBP5, IL13RA2, ISG15, JCHAIN, KIF20A, LGALS1, LMO4, MLLT11, MMP14, MMP9, MXRA8,
NAT1, NEK7, NIBAN1, OLFML2B, PCK1, PHTF2, POLE2, POSTN, PRG2, PTS, RNASE1, RSRP1, SHC1, SIRT3, SOSTDC1, SPDEF, STMN1, SULF1, TBX2, TFPI2, TIMP1, TRD, TRIB3, TSPAN13, TXNDC9,
VAMP1, ZBTB38
